Compound: fluvastatin
Species: Homo sapiens
Database: DSigDB
Evidence: expression signature from Connectivity Map microarrays

Down in HL60 cells (1):
EGR1

Up in HL60 cells (1):
- KLF2 (KLF transcription factor 2)

Up in MCF7 cells (3):
- DDIT4 (DNA damage inducible transcript 4)
- KLF2 (KLF transcription factor 2)
- KLF6 (KLF transcription factor 6)

Down in PC3 cells (12):
AMOTL2, CCN1, CCN2, CXCL1, CXCL6, CXCL8, EEF1D, IFIT1, NAV3, PTX3, RAD23B, RPL14

Up in PC3 cells (25):
CANX, CCNG2, CHM, FKBP1A, IL1B, ILF3, ITGA6, KLF2, KLF6, KLF7, MAT2A, NF1, NOTCH2, NSD2, PHLDA1, PRKDC, PXN, RDX, RHOB, SERPIND1, TGIF1, TMED2, TNFRSF21, UBE4B, YWHAE
